Digitonin-75 mg/kg in Corn Oil-Rat-Heart-5d
Rattus norvegicus, Enrichr library DrugMatrix

Set type: genes differentially expressed in rat or human cells and tissues after a compound
Resource: https://ntp.niehs.nih.gov/drugmatrix/

Up-regulated or higher (306):
Abra Acadl Acsl1 Adamts1 Adora3 Adprhl1 Ak3 Akr1a1 Akr1b1 Alas2 Amhr2 Anpep Anxa1 Anxa5 Apol9a Apoo Aqp7 Araf Atf3 Atp1b1 Atp5mf Atp5po Atp6v0e2 Atp6v1c1 Atp6v1f
Baat Bach1 Bnip1 Btf3 Btg2 Bzw2 C1qa C20h6orf136 Capn15 Casq2 Cavin1 Cavin2 Cavin3 Ccl2 Ccl5 Ccn2 Ccnd2 Cd36 Cd48 Cd63 Cdh13 Cdkn1a Cebpd Chkb Chst10
Ciapin1 Cisd3 Clic2 Clpp Clu Col4a1 Copb2 Cope Cops9 Coq3 Coq7 Cox17 Cox18 Cox5a Cox6a2 Cox7b Cpt2 Crat Crtc2 Cryab Csrp1 Csrp3 Cstb Cxcl1 Dcn
Ddit4l Depp1 Dgcr6 Dhrs7c Dot1l Dram2 Eci3 Edf1 Ehd2 Eif2s2 Eif4a1 Emc3 Enc1 Esam Fabp4 Fam107a Fbxo6 Fh Fitm2 Folr1 Fth1 Gatad2b Gclm Ghdc Glod5
Glrx3 Gnb1 Gpihbp1 Gpx3 Gstp1 Guk1 H1f0 Hipk2 Hltf Hmga2 Hrg Hspa8 Hspb7 Hspb8 Ibsp Icam2 Idh3g Ifngr1 Ifrd1 Igfbp3 Inhbe Irf7 Isoc2b Itgb1bp2 Jade1
Jtb Jun Jup Kcnt1 Kdelr1 Kgd4 Klf9 Kmt2b Lamp1 Lamtor1 Lcn2 Ldaf1 Ldha Ldhb Lgals1 Lmcd1 LOC100125365 LOC100910973 Ltbp4 Lyrm1 Lyz2 Macrod1 Maf1 Mag Map2k5
Marcksl1 Mcee Med1 Mef2a Mgat3 Mgp Micos10 Mif Mpst Mrpl14 Mrpl9 Mrps16 Mrps23 Mrps35 Mylk3 Nap1l4 Ndufa3 Ndufaf8 Ndufb7 Ndufb8 Ndufs7 Nit2 Nlgn2 Nme2 Npm1
Nrep Nsa2 Nudt3 Oas1k Obscn Pabir1 Palm2akap2 Pccb Pde2a Pdk4 Pdlim1 Pdlim3 Pdrg1 Pecr Per1 Pfdn1 Pfdn5 Pgls Phlda1 Phldb1 Pkp2 Plaa Plcg1 Plekhf1 Plpp3
Pnpla2 Polr2c Popdc2 Ppif Ppp1ca Ppp1cc Ppp1r14c Ppp1r18 Ppp2ca Prdx2 Prph Psenen Psma1 Psma2 Psmb3 Psmb4 Psmb7 Psmc2 Psmc4 Psmc5 Psmd11 Psmd12 Psmd3 Psmd4 Psme1
Ptp4a3 Puf60 Rab11a Rab11b Rab29 Raly Rarres2 Retsat Rexo2 RGD1561181 RGD1564906 Rgs5 Rhoa Rhobtb2 Rhoc Rpl29 Rpl32 Rpl39 Rps10 Rps11 Rps15 Rps17 Rps3a Rrad Rtl8a
S100a1 S100a4 Samm50 Selenbp1 Septin2 Serf2 Sert1 Sertad1 Slc25a20 Slc25a3 Slc4a1ap Slc6a8 Slk Slpi Smad5 Snx5 Spry1 Srd5a1 Srsf5 Stat3 Stk10 Sycn Tacr1 Tagln2 Tcf4
Tcp11l2 Timp4 Tmem223 Tmem256 Tmem50a Tmem82 Tnfrsf12a Tnfsf12 Tob2 Tpm4 Tppp3 Tpsb2 Trim28 Trim63 Trim72 Trir Ttn Txndc12 Txndc15 Ube2r2 Ubqln4 Ucp2 Uqcc2 Use1 Vps29
Vps51 Wbp2 Wdr45 Xirp1 Zbtb7a Zfp36

Down-regulated or lower (293):
Acaa2, Acadvl, Acat1, Acot13, Acox1, Acsl3, Acta1, Actn2, Afg3l2, Agl, Aifm1, Alas1, Aldh6a1, Alpk3, Amfr, Anapc5, Ankrd10, Ankrd13c, Arf4, Arl2bp, Arl8b, Atad1, Atp5f1a, Atp5f1c, Atp5f1d,
Atp5mc1, Atp5mc3, Bcap31, Bles03, Bmal1, Bpnt1, Bri3, Btbd1, C13h1orf115, C17h6orf62-ps1, C1qbp, Calm2, Calm3, Cand1, Canx, Cast, Cav1, Ccdc80, Ccn3, Ccng1, Cd74, Cdv3l1, Cggbp1, Cidea, Ckm,
Clcn1, Clic4, Coa5, Copa, Cops6, Cox10, Cox8b, Cpt1b, Cs, Csde1, Cul3, Cxxc5, Cyp26b1, Ddc, Ddx50, Decr1, Dennd2b, Dennd5a, Dlat, Dnpep, Dusp2, Dusp3, Dusp7, Dynll1, Echs1,
Eef1b2, Efnb3, Egln1, Egln3, Ehd1, Ehd4, Eln, Emc10, Esd, Fam162a, Fam53a, Fblim1, Fhl1, Fhl2, Flna, Fundc1, G0s2, Gabarap, Gabpb1, Gask1b, Gipc2, Gja1, Gpc1, Grn, Hadh,
Hadhb, Hand1, Hddc3, Hibadh, Hk1, Hmgn1, Hmgn3, Hnrnpk, Hnrnpm, Hprt1, Hsbp1, Hspa4, Hspa5, Hspb6, Hspe1, Htra3, Hypk, Iars1, Id3, Idh3a, Igfbp5, Inha, Inpp5a, Irx4, Itga7,
Itgb1, Ivd, Kcnk3, Klhl41, Lamtor4, Larp4b, Ldhal1, Lmod2, LOC120101643, LOC685548, LOC690109, Lsm14a, Ltap1, Lum, Man2c1, Mavs, Mfn2, Mier1, Miga2, Mlip, Mob4, Mpc1, Mrpl41, Mrps30, Mtpn,
Mtx2, Mxd4, Mybpc3, Myh11, Myl3, Mypn, Napa, Ndufa5, Ndufb11, Ndufb5, Ndufv2, Nek9, Nexn, Nfe2l1, Nfib, Nme1, Nnt, Nomo1, Nptn, Nr2f6, Nudt4, Oas1b, Ola1, Oxr1, P4hb,
Pacsin2, Pcbp1, Pcca, Pde4dip, Pde6d, Pdp1, Penk, Perp, Pgam1, Pgk1, Phb2, Phospho1, Pitpnb, Pkdcc, Plk2, Poglut3, Ppfibp1, Ppp1cb, Ppp1r3c, Ppp2cb, Ppp2r1b, Prkar1a, Prps1, Psma4, Ptgr2,
Ptpn11, Rab21, Rab5if, Rab6a, Rbbp7, Rbis, Rcan2, Rela, Rere, Rexo4, Rnasek, Rnf10, Rpl10a, Rpl12, Rpl23, Rpl6, Rps19, Rps6, Rps8, Rpsa, RT1-DMb, Rtn1, Scp2, Sdcbp, Sdhb,
Serpinh1, Slain2, Slc16a1, Slc25a4, Slc30a9, Slc35f5, Slc38a2, Sln, Smap2, Snw1, Sod2, Sorbs1, Sorbs2, Sox18, Sparc, Sparcl1, Spink8, Sptbn1, Ssr3, St3gal6, Stard7, Strap, Suclg1, Sypl1, Tagln,
Tcea3, Tcp1, Tfrc, Thada, Tigar, Timm17a, Timm23, Tm9sf2, Tmed9, Tmem147, Tmem14c, Tmem38a, Tmem65, Tmpo, Tnni3k, Tnnt2, Tns1, Tpm2, Trappc2, Trim35, Trim5, Tspan3, Ttc1, Txnip, Ubl3,
Ubr5, Uqcrh, Usf2, Usp28, Vdac2, Vdac3, Vegfa, Vegfb, Wdr13, Wdr83os, Wls, Wsb2, Ybx3, Ywhah, Zc3h15-ps3, Zeb1, Zfand6, Zfp36l1
